# Locuses With Increased DNA Methylation In Frontal Lobe Region Of HD Vs Control GSE72778

Organism: Homo sapiens
Source: Enrichr library HDSigDB Human 2021
Set type: gene signatures collected for Huntington's disease research
Resource: https://www.hdinhd.org/

Genes (22):
- SNRNP40 (small nuclear ribonucleoprotein U5 subunit 40)
- PEX3 (peroxisomal biogenesis factor 3)
- FOXO1 (forkhead box O1)
- RSPH10B (radial spoke head 10 homolog B)
- RSPH10B2 (radial spoke head 10 homolog B2)
- PTPRN2 (protein tyrosine phosphatase receptor type N2)
- UVSSA (UV stimulated scaffold protein A)
- FABP3 (fatty acid binding protein 3)
- TFR2 (transferrin receptor 2)
- ZNF354A (zinc finger protein 354A)
- FMC1 (formation of mitochondrial complex V assembly factor 1)
- ADGRL3 (adhesion G protein-coupled receptor L3)
- ZFYVE28 (zinc finger FYVE-type containing 28)
- DDO (D-aspartate oxidase)
- CFAP251 (cilia and flagella associated protein 251)
- NMNAT3 (nicotinamide nucleotide adenylyltransferase 3)
- MPPED1 (metallophosphoesterase domain containing 1)
- GNG7 (G protein subunit gamma 7)
- FMC1-LUC7L2 (FMC1-LUC7L2 readthrough)
- XK (X-linked Kx blood group antigen, Kell and VPS13A binding protein)
- SLC25A44 (solute carrier family 25 member 44)
- ADAT2 (adenosine deaminase tRNA specific 2)

Study: GSE72778
